Organism: Homo sapiens
Source: Harmonizome dataset LINCS L1000 CMAP CRISPR Knockout Consensus Signatures
Set type: gene perturbation
Association: gene-gene associations by differential expression of gene A following perturbation of gene B
Measurement: gene expression by L1000 assay

Increased expression (249):
ADIRF, ID1, ABAT, NPTX2, CPE, FSTL1, AGR2, SPINK1, WASHC4, ANK2, MGP, ADCY9, A2M, MAF, CILP, ASPN, FST, FBLN1, CEP15, ADGRG2, DLK1, MAOA, PTPRN2, CXCL14, PPP1R3C,
DDR2, ZBTB20, DPYSL3, MTMR11, ATP1A2, PAPSS2, ABLIM1, TFF3, NOTCH2NLA, TAGLN, COMP, HHEX, COL14A1, MFAP4, TBL1X, TFF1, BGN, COLEC12, MXRA5, RARRES2, DCHS1, NPY1R, ABCC3, GPX2, HOPX,
TMT1A, GRK5, S100P, SELENOP, CADM1, ALOX5, PDGFRL, NR2F2, RHOBTB3, SCD, SERPINF1, IKBKE, TBX3, C7, LPCAT1, LPAR1, RAP2A, COL4A3, PCNA, SFRP4, AGT, THBS4, PLSCR4, ISYNA1, FNBP1L,
BLTP2, LMO3, TXNDC9, SNAI2, F13A1, CXCL12, MAOB, EEF1A2, IL32, IGFBP5, OLFM1, KDM5D, RBPMS, TTC39A, OGN, QKI, TMEM176B, COL6A3, CXCL13, HGSNAT, ARHGAP29, KCTD12, ICAM2, DNAJB6, NOTCH2,
GSPT2, NUP85, WFDC1, VWF, CCL19, FCGBP, DAPK1, ZNF589, RCBTB2, TPSAB1, ARMCX1, TIMP3, C1QB, NRCAM, CDH11, PTGER4, CD3D, LSM5, FBLN2, ZNF91, CD52, NAT1, SNX7, PDGFD, CD320,
PLA2G2A, RGS5, CPA3, WSB1, NCAPD3, IL17RB, NAV2, RPS6KA2, GSTM3, TRAPPC4, KRT19, STAB1, ANXA10, C1R, NDUFA6, ELN, PDGFC, LGALS3BP, C1QA, MXRA7, SLC24A3, DAB2, MFAP2, STK39, ARHGDIB,
PHACTR2, NFATC3, NUDT11, PLS3, PPP1R16B, TUBB2B, SERPINE2, ABCD3, LHFPL6, CHI3L2, CAMKK2, OLFML2B, HMGB3, PLPP3, KCNJ16, TCN1, ADAM9, SRPX, HPGD, PARM1, SAMSN1, MSANTD2, ZNF532, MMP2, EPB41L3,
IGFBP4, RNF128, PLOD2, ARHGEF40, MB, CX3CR1, ENOPH1, AEBP1, COL5A2, DHRS2, PDGFRA, IMPA1, IGFBP6, ABLIM3, ELOB, JAG1, SOBP, CYP2B6, SGCD, DHCR24, ETS1, DCN, TBC1D16, RNASE1, ENPP1,
CCL21, DCLK1, PDE4A, PURA, FBN1, SORD, DNAJC15, DUOX2, TOX, ARHGEF10, RAB2A, ANXA5, ASCL1, CFD, SNX5, SPARCL1, CALCA, PDE10A, ABCC1, KIF20A, ITGAV, DENND2D, TOMM34, PGBD5, ATP8B1,
PJA1, NUP50, DYNC1LI2, MAPK13, ISLR, SPINT2, MYH11, NTS, MXRA8, PRKDC, TAF1D, GAS1, GSTT1, NBL1, VPS28, MICAL2, ADRA2A, ZBTB16, ARMCX2, NOTCH1, TGFBR2, HYOU1, ACTA1, TSPAN8

Decreased expression (249):
S100A8, S100A9, RCAN1, AQP3, DIPK1A, GNAS, H1-2, CSTA, KRT14, PPP1R15A, CNPY3, PRAME, ATF3, DEFB1, SCGB2A1, KRT7, S100A7, FOSB, CA2, TFRC, OXTR, EMX2, CTSV, MAGEA3, S100A2,
KRT5, SLPI, TPM2, EIF2S3, HSPA2, FOXG1, H2BC12, ADAMTS1, SINHCAF, PLIN3, MUC16, HLA-B, PTGS2, LAMP3, H2AZ2, KLF6, KRT6A, PRTN3, H1-10, TUBA4A, RGCC, SLC1A1, CXCL8, RBM42, MAGEA12,
HBD, HSD11B1, NRN1, VLDLR, SPRR1B, CLCA2, PLPPR1, DAXX, HMGA1, CMAHP, SPATS2, JUNB, ZYX, NVL, UCHL1, PERP, HSPA1A, CAPNS1, ALDH3B2, UCP2, CEBPA, FBXW7, TFPI2, RNASE2, TPM4,
CTSG, TMOD1, CIAO3, SEC13, MLF1, KLK5, BAMBI, PSMD3, SCGB2A2, CHI3L1, CD59, NCF2, HSPB1, CALML5, ARG1, ATP6AP1, LTF, TAP1, ZNF394, TNFAIP3, GGH, MED6, TLN1, SMARCA2, SLC25A14,
GRN, SIK1, MICA, TMED9, CHST11, SCGB1D2, SMYD2, RELA, IL1RN, PKM, SOX17, CST6, ERAP2, MFAP3L, CREG1, IGLL1, DNAJB2, BUD23, C3orf52, AMDHD2, CXADR, SPCS1, ELANE, STC1, FLOT1,
CD1E, SLC5A6, FPGS, MSX1, SLC31A1, RAG1, PUF60, SELL, PSMB8, KRT16, KLK11, GRB7, CEBPB, HOXB7, PSAP, KLK7, ATP2B4, IER3, MPP1, GADD45A, ALDH5A1, SPON1, AMMECR1, ODAM, SLC22A4,
IVNS1ABP, PPBP, RFC2, XIC, CSGALNACT1, RAB5C, USP18, CCNB1IP1, HLA-E, DCTN3, RAP2C, SH3GLB2, FGFR1, INPP4B, ANTXR1, ADM, PCK1, COL18A1, YPEL5, BCAT1, H2BC9, MVP, MAP2K6, TCTA, CLDN8,
ZNF281, NFKBIA, ITM2C, DHRS3, MAGEA1, TXNL4B, JCHAIN, B3GNT2, DRC9, KYNU, PTGES, DNAJA1, SLC47A1, ZMAT3, INAVA, STK38L, NCALD, ERGIC2, ATOX1, DSG1, PPP6C, PRPF4, YME1L1, HSP90B2P, ALAD,
NEU1, CAB39, MMP10, HOXC10, MNAT1, POLR2I, MAPKAPK5, PON3, DAZAP2, RTN4, PRKCSH, ERP29, ZMYM2, PCBP2, TUBB2A, CASP2, TSC22D1, GREM1, SET, ACTN4, TNFRSF12A, TAPBP, KRT81, NHS, IRF1,
BCHE, BTG1, MLLT11, PLAUR, IL6R, UGT2B28, ISG20L2, REEP1, COL7A1, ST3GAL6, H2AC6, PARL, LRIF1, C1RL, LIN37, CLTA, MNDA, EYA2, AQP9, AGPS, RGS2, FCN1, H2BC5, SLC4A1

Gene list: GJA8
gap junction protein, alpha 8, 50kDa. This gene encodes a transmembrane connexin protein that is necessary for lens growth and maturation of lens fiber cells. The encoded protein is a component of gap junction channels and functions in a calcium and pH-dependent manner. Mutations in this gene have been associated with zonular pulverulent cataracts, nuclear progressive cataracts, and cataract-microcornea syndrome. [provided by RefSeq, Dec 2009] (NCBI Entrez Gene Database, 2703)
Link: https://ncbi.nlm.nih.gov/gene/2703
